Organism: Homo sapiens
Source: Harmonizome dataset LINCS L1000 CMAP Signatures of Differentially Expressed Genes for Small Molecules
Set type: small molecule perturbation
Association: gene-small molecule associations by differential expression of gene following small molecule perturbation
Measurement: gene expression by L1000 assay

Increased expression (54):
- LITAF (lipopolysaccharide induced TNF factor)
- ATP6V1D (ATPase H+ transporting V1 subunit D)
- DDIT3 (DNA damage inducible transcript 3)
- SLC1A4 (solute carrier family 1 member 4)
- SLC7A11 (solute carrier family 7 member 11)
- SULF1 (sulfatase 1)
- RGCC (regulator of cell cycle)
- PXDN (peroxidasin)
- DDIT4 (DNA damage inducible transcript 4)
- ATF4 (activating transcription factor 4)
- NAP1L1 (nucleosome assembly protein 1 like 1)
- TBX3 (T-box transcription factor 3)
- DPYSL2 (dihydropyrimidinase like 2)
- ZHX2 (zinc fingers and homeoboxes 2)
- KRT23 (keratin 23)
- NPTX2 (neuronal pentraxin 2)
- S100P (S100 calcium binding protein P)
- NFIL3 (nuclear factor, interleukin 3 regulated)
- TOX3 (TOX high mobility group box family member 3)
- BCL6 (BCL6 transcription repressor)
- FST (follistatin)
- LMCD1 (LIM and cysteine rich domains 1)
- SLC24A3 (solute carrier family 24 member 3)
- CLEC11A (C-type lectin domain containing 11A)
- ARMCX2 (armadillo repeat containing X-linked 2)
- PAWR (pro-apoptotic WT1 regulator)
- LYZ (lysozyme)
- MAP1LC3B (microtubule associated protein 1 light chain 3 beta)
- CXCL5 (C-X-C motif chemokine ligand 5)
- SHMT2 (serine hydroxymethyltransferase 2)
- RHOB (ras homolog family member B)
- LGALS4 (galectin 4)
- CEBPG (CCAAT enhancer binding protein gamma)
- CHAC1 (ChaC glutathione specific gamma-glutamylcyclotransferase 1)
- TRIB3 (tribbles pseudokinase 3)
- CPE (carboxypeptidase E)
- KLF6 (KLF transcription factor 6)
- ASNS (asparagine synthetase (glutamine-hydrolyzing))
- BTG1 (BTG anti-proliferation factor 1)
- GREM1 (gremlin 1, DAN family BMP antagonist)
- PTGDS (prostaglandin D2 synthase)
- PEG10 (paternally expressed 10)
- MYC (MYC proto-oncogene, bHLH transcription factor)
- IL1R1 (interleukin 1 receptor type 1)
- ZBTB35 (zinc finger and BTB domain containing 35)
- 1060P11.3
- AUTS2 (activator of transcription and developmental regulator AUTS2)
- CCN2 (cellular communication network factor 2)
- TSC22D3 (TSC22 domain family member 3)
- CD40 (CD40 molecule)
- GSN (gelsolin)
- ADGRG6 (adhesion G protein-coupled receptor G6)
- PHGDH (phosphoglycerate dehydrogenase)
- ENPP1 (ectonucleotide pyrophosphatase/phosphodiesterase 1)

Decreased expression (29):
- AGR2 (anterior gradient 2, protein disulphide isomerase family member)
- ATP1B1 (ATPase Na+/K+ transporting subunit beta 1)
- CA12 (carbonic anhydrase 12)
- CDC25A (cell division cycle 25A)
- CHST2 (carbohydrate sulfotransferase 2)
- CLCA2 (chloride channel accessory 2)
- CLU (clusterin)
- EXOSC4 (exosome component 4)
- FAM3C (FAM3 metabolism regulating signaling molecule C)
- GSTP1 (glutathione S-transferase pi 1)
- GUCY1A1 (guanylate cyclase 1 soluble subunit alpha 1)
- HES1 (hes family bHLH transcription factor 1)
- HEY1 (hes related family bHLH transcription factor with YRPW motif 1)
- ID1 (inhibitor of DNA binding 1)
- ITGAE (integrin subunit alpha E)
- JPT1 (Jupiter microtubule associated homolog 1)
- LGALS3BP (galectin 3 binding protein)
- MALL (mal, T cell differentiation protein like)
- MEIS2 (Meis homeobox 2)
- MTA1 (metastasis associated 1)
- NUP85 (nucleoporin 85)
- S100A2 (S100 calcium binding protein A2)
- S100A9 (S100 calcium binding protein A9)
- SELENOW (selenoprotein W)
- SLPI (secretory leukocyte peptidase inhibitor)
- SPINK2 (serine peptidase inhibitor Kazal type 2)
- TSPAN3 (tetraspanin 3)
- TSPAN7 (tetraspanin 7)
- VCAN (versican)

Gene list: BRD-K65955264_-666_MCF7_6.0_h_10.0_um
